Gene list: CPC008 VCAP 24H-ncgc00182378-01-10.0
Species: Homo sapiens
Database: Enrichr library LINCS L1000 Chem Pert
Set type: genes differentially expressed after treatment with a drug or compound
Resource: https://clue.io/

Up-regulated or higher (59):
ABI2, ATAD2, ANO2, LYRM1, EDEM3, OXSM, POLD4, DTL, BAG4, CANT1, CYP2C9, CDH15, APOBEC3G, APOE, C11ORF48, CIB2, ALDOB, ASF1A, PKP3, PTK2B, EP300, RABL6, CEP135, ABCA1, TAOK2,
STX1A, ETV2, CCR3, DUX1, AMZ2, FUBP1, ASRGL1, SYNGR3, BLCAP, MYLK, ERGIC3, SPACA9, ANO1, CEP97, ERLIN1, CLN3, APPBP2, DOCK6, BNC2, DMP1, MBNL2, FOSL2, BOP1, FPR3, ANKRD12,
CALCRL, TMEM258, WDR26, CD93, HAX1, CD81, CDHR1, AMT, FH

Down-regulated or lower (42):
- IPO7 (importin 7)
- ABCA6 (ATP binding cassette subfamily A member 6)
- HAUS7 (HAUS augmin like complex subunit 7)
- THAP9 (THAP domain containing 9)
- GPATCH1 (G-patch domain containing 1)
- BMP1 (bone morphogenetic protein 1)
- HAND2 (heart and neural crest derivatives expressed 2)
- JADE2 (jade family PHD finger 2)
- CDKL3 (cyclin dependent kinase like 3)
- CETN3 (centrin 3)
- ADAMTS8 (ADAM metallopeptidase with thrombospondin type 1 motif 8)
- ZNF646 (zinc finger protein 646)
- ME2 (malic enzyme 2)
- CPNE3 (copine 3)
- IKBKB (inhibitor of nuclear factor kappa B kinase subunit beta)
- SMNDC1 (survival motor neuron domain containing 1)
- AOX1 (aldehyde oxidase 1)
- CD320 (CD320 molecule)
- ZNF862 (zinc finger protein 862)
- ERBB2 (erb-b2 receptor tyrosine kinase 2)
- HS6ST1 (heparan sulfate 6-O-sulfotransferase 1)
- KYAT3 (kynurenine aminotransferase 3)
- PSMG1 (proteasome assembly chaperone 1)
- GNA11 (G protein subunit alpha 11)
- CPOX (coproporphyrinogen oxidase)
- NRIP3 (nuclear receptor interacting protein 3)
- ZSCAN16 (zinc finger and SCAN domain containing 16)
- COPB2 (coat protein complex I subunit beta 2)
- FXYD7 (FXYD domain containing ion transport regulator 7)
- PAICS (phosphoribosylaminoimidazole carboxylase and phosphoribosylaminoimidazolesuccinocarboxamide synthase)
- TDRD3 (tudor domain containing 3)
- ZSCAN12 (zinc finger and SCAN domain containing 12)
- DOCK9 (dedicator of cytokinesis 9)
- ARPC2 (actin related protein 2/3 complex subunit 2)
- DPP6 (dipeptidyl peptidase like 6)
- CNOT4 (CCR4-NOT transcription complex subunit 4)
- SPTAN1 (spectrin alpha, non-erythrocytic 1)
- CHMP6 (charged multivesicular body protein 6)
- AUH (AU RNA binding methylglutaconyl-CoA hydratase)
- CMPK1 (cytidine/uridine monophosphate kinase 1)
- ATXN10 (ataxin 10)
- PRKACA (protein kinase cAMP-activated catalytic subunit alpha)
